Organism: Homo sapiens
Source: Enrichr library Sciplex Drug Perturbation Signatures 2025
Set type: genes differentially expressed after treatment with a drug or compound
Resource: https://jaspar.elixir.no/

Up-regulated or higher (499):
AAK1, ABI2, ABR, ACAD10, ACADVL, ACLY, ACTN4, ADCY1, ADCY8, AGL, AHCTF1, AHNAK2, AHSA1, AK1, AKAP12, AKR1B10, AKR1C1, AKR1C2, ALDH1A1, ALDH3A1, ALDH3B1, AMBRA1, ANO5, ANXA1, ANXA2,
ANXA4, AP2M1, AP3D1, APRT, ARHGAP35, ARHGAP5, ARL4C, ARL8A, ARMC9, ARSL, ASH1L, ATF6, ATG10, ATP1B1, ATP2C1, ATP5F1B, ATXN10, AVL9, BAZ1A, BCAP29, BCAR3, BICD1, BIN3, BIRC5, BLTP1,
BMP6, BRCA2, BRI3BP, BSG, C1QBP, CACNA2D1, CALM1, CAMK2N1, CASK, CAVIN1, CCAR1, CCDC12, CCDC138, CCDC148, CCDC47, CCDC88A, CCND1, CD151, CD81, CDC27, CDHR3, CDK12, CDK13, CDK17, CDKL5,
CDR2, CEACAM6, CELSR2, CEMIP, CENPF, CENPK, CEP83, CHCHD3, CHD3, CHUK, CLASP2, CLDN2, CLPX, CLSPN, CNTN1, COA1, COBL, COL4A4, COL5A2, CORO1B, COX6A1, CPLX2, CPSF6, CRTAP, CST1,
CTNNA1, CTSD, CWC27, CYP4F11, DCAF7, DDX5, DDX52, DDX56, DENND1A, DENND5B, DEPDC5, DGKG, DHDDS, DHX8, DIP2A, DLG5, DLGAP4, DNAH14, DNM2, DPY19L4, DROSHA, DSPP, DST, ECE1, EFR3A,
EGLN1, EHBP1, EIF3I, EIF4E2, EIF4G3, EIF5B, EIPR1, ELF3, EMC3, EMC7, ENAH, ENO1, EPB41L1, EPS15L1, ERH, ERP44, ESYT2, ETV6, EVA1C, EXO1, EXOC6, EXOC6B, EXT2, FADS2, FBXL17,
FBXL7, FBXO42, FBXO5, FGD4, FLNA, FLNB, FLOT1, FNDC3B, FOXJ3, FOXRED2, FUT8, GABRB3, GAPDH, GET3, GLYR1, GNAS, GNB5, GPC1, GPS1, GRB2, GRIN2D, GTF2H3, GYS1, HDAC4, HERC1,
HERC4, HIPK2, HMBOX1, HNRNPUL1, HOMER2, HOOK3, HSD17B10, HSF1, HSP90AA1, HSP90AB1, HSP90B1, HSPA5, HSPB1, HSPBP1, IBTK, ID1, IDH1, IER5L, IFFO2, IGSF11, INPP4A, IP6K1, ITGAV, ITGB1, IVD,
JARID2, JTB, KANK1, KAT6A, KCTD1, KHSRP, KIF11, KMT2C, KPNA1, KPNA3, KPNB1, KRIT1, KRT8, KRT81, KSR1, KTN1, LAMP1, LARP4B, LARS2, LASP1, LCOR, LDHA, LDLRAD3, LOXL2, LPCAT3,
LRP12, LRP6, LTBP3, MAP4K4, MAP4K5, MBD4, MBNL1, MCM4, MCM9, MECP2, MED13, MED13L, MED14, MEGF8, MEGF9, MFSD12, MKI67, MKLN1, MKNK2, MLEC, MORC4, MPHOSPH9, MPST, MRPL19, MRPL20,
MRPS11, MRTFA, MSRB3, MTCH2, MTCL2, MTDH, MTMR2, MTX2, MUC5B, MUSK, MYEOV, MYL12B, MYL6, MYO9A, NAA15, NCKAP1, NDUFA10, NEBL, NFE2L1, NHP2, NHS, NONO, NOP56, NOTCH3, NPM1,
NPRL3, NRIP1, NSUN2, NSUN4, NT5C3A, NUCB1, NUCB2, NUDCD3, OGA, OGDH, ORAI1, OSBPL1A, P3H4, PABPC1, PACS1, PBX3, PCDH9, PCDHGA5, PDE4B, PDE8A, PDIA6, PDS5A, PDSS2, PERP, PHACTR2,
PHF14, PHF2, PHGDH, PKM, PKNOX1, PLA2R1, PLEKHB2, PLPP1, PLS3, PLXDC2, PMEPA1, PNKD, PNPT1, POFUT4, POLG2, POLR1A, POLR2L, PON2, POTEF, PPARA, PPARG, PPP1CC, PPP1R12A, PRKCA, PRKD1,
PSD3, PSMC4, PSMD2, PTBP3, PTGR1, PTPN14, PTPN4, PTPRG, PTPRJ, PTPRM, PWP1, RABEP2, RABGAP1, RAD21, RAD52, RB1, RB1CC1, RBMS1, RCOR1, RECQL, REEP5, RFX3, RHBDD2, RHBDD3, RHOT1,
RNF13, RNGTT, RPL10A, RPL27A, RPL32, RPL36A, RPL4, RPL7, RPLP0, RPLP1, RPS11, RPS13, RPS16, RPS2, RPS6KC1, RRBP1, RRP7A, RUVBL1, S100A10, S100A4, S100A6, SACK1D, SCAMP3, SCD, SCLT1,
SCMH1, SCN8A, SELENOS, SEM1, SENP1, SEPTIN9, SET, SETX, SFPQ, SH3KBP1, SH3RF1, SIL1, SIN3A, SKP1, SLC25A17, SLC7A7, SLC9A7, SLC9D1, SLF2, SLMAP, SMAD3, SMC4, SMG6, SMYD2, SNX17,
SPATA6L, SPATS2, SPATS2L, SPTBN1, SRSF10, SSH1, STAU2, STK38, STXBP5, SUMF1, SYCP2, SYNRG, SYT1, TACC1, TACC3, TASOR2, TASP1, TBC1D4, TBC1D5, TBCE, TCERG1, TET3, TFCP2, TFDP2, TFRC,
TGFB1, TGIF1, THSD7A, TLK1, TLN1, TMBIM6, TMEM184B, TMEM44, TMEM51, TMEM65, TMEM9, TOP2A, TP53, TPI1, TPR, TPX2, TRAF3, TRERF1, TRIM16, TRIP11, TRIP12, TTC23, TTC3, TTC6, TUBA1B,
TUBB, TUBGCP2, UBAP2, UBB, UBC, UBE2D3, UBE2H, UBL4A, UBR5, UGGT2, UPF2, UQCR11, URI1, USP32, USP47, UTP20, VDAC1, VDAC2, VEZT, VIM, VKORC1L1, VMP1, VPS72, VRK2, WARS1,
WDR11, WIPF1, WNT7B, XIAP, XPO7, XRN1, YME1L1, YTHDF3, YWHAB, ZBTB11, ZC3H13, ZDHHC13, ZDHHC20, ZFAND3, ZFAND5, ZFHX3, ZFP14, ZFP36L1, ZMYND11, ZNF346, ZNF367, ZNF609, ZRANB2, ZSCAN5A

Down-regulated or lower (499):
AAGAB, ABCA1, ABCC1, ABCC2, ABCC3, ABCC4, ABCC5, ABHD3, ABI1, ABL2, ABTB2, ACACA, ACSL3, ACTN1, ACVR1B, ADAM17, ADAM9, AFF1, AFF4, AFG2A, AGO3, AKAP10, AKAP13, AKT3, ALDH3A2,
AMIGO2, ANKRD11, APBB2, APP, APTX, ARB2A, ARF4, ARHGEF28, ARMH3, ASAP1, ASPM, ATOSA, ATP2A2, ATP9A, ATRX, ATXN1, ATXN2, ATXN7L1, AXL, BABAM2, BAIAP2L1, BASP1, BCL2L1, BHLHE40, BIRC6,
BLVRB, BMPR1A, BMPR2, BRAF, BRIP1, CA12, CACNA1D, CACNG8, CADM2, CALM2, CAMTA1, CAPZA2, CAPZB, CCDC57, CCT3, CD44, CDKAL1, CENPE, CEP290, CERS6, CFDP1, CFLAR, CHKA, CHST11, CLIP1,
CLMN, CLTC, CLU, CMIP, CMSS1, CNKSR3, CNOT10, CNOT2, CNTLN, CNTNAP3B, COL4A6, COP1, CORO2A, CPNE8, CRADD, CREB3L2, CRIM1, CSGALNACT1, CSTPP1, CTBP2, CTIF, CUL1, CUL3, CUX1, CYB5B,
CYP24A1, CYP2S1, CYSTM1, DCDC2, DCP1A, DDX50, DDX51, DFFA, DHFR, DHRS3, DHX32, DIP2B, DIS3L, DMAC2, DNA2, DNAJB6, DNAJC1, DNAJC22, DNM1, DNMT3A, DOCK5, DPP8, DSG2, DUSP4, DUSP5,
DYNC1H1, DYNC1LI2, EGFR, EGR1, EIF4G2, ELF2, ELL2, ELOVL6, EMP2, ENOSF1, EPB41L5, EPHA6, EPHX1, EPS8, ERC1, ERRFI1, ETF1, EVI5, EXOC4, FA2H, FAF1, FAM107B, FAM120A, FBXL5, FBXO11,
FBXO17, FGA, FGB, FGG, FGL1, FHIT, FKBP15, FN1, FOSL1, FOXP1, FRMD3, FSTL4, GABPB2, GANAB, GATAD2A, GATAD2B, GCC2, GDE1, GFPT1, GIPC1, GNA13, GNAI1, GOLGA4, GON4L, GPATCH8,
GPC6, GPCPD1, GPRC5A, GPRIN3, GRAMD1A, GRB14, GSR, HDAC8, HEATR5B, HIP1, HJURP, HLCS, HNRNPM, ICE2, IGF1R, IGF2BP3, IGFBP3, IGFBP4, IL6R, IPO7, ITGA3, ITGA6, ITGB4, KANSL1, KDM3B,
KHDC4, KIAA0586, KIAA1958, KIDINS220, KIF13B, KLF5, KLHL5, KLHL8, KYNU, LAMB1, LDLRAD4, LEO1, LIMCH1, LINGO2, LIPH, LITAF, LMNA, LPGAT1, LRP5, LRRFIP2, LTBP4, MACROD2, MAGI3, MAML2, MAML3,
MAP1B, MAP2K1, MAPK1, MAST4, MBD5, MDM2, MDM4, MEF2A, MEIS3, METTL16, MGLL, MICU1, MLLT10, MLLT3, MMAB, MON2, MORF4L1, MPRIP, MRPL13, MSH2, MTCL1, MTHFD1L, MTUS1, MUC5AC, MYADM,
MYCBP2, MYO1D, MYOF, NAMPT, NBAS, NBEA, NBEAL1, NCAPD2, NCBP3, NCEH1, NCOA3, NCOR1, NECTIN2, NEIL3, NEK1, NFAT5, NFE2L2, NLN, NME7, NOL10, NOL11, NOSTRIN, NQO1, NR4A1, NRG1,
NRP1, NSD2, NSD3, NSMCE2, NSMCE4A, NT5C2, NTN4, NUAK1, NUFIP2, NUP107, NUP153, NUP88, OSBPL9, P4HB, PAK4, PALLD, PAN3, PAPSS2, PARD3B, PATJ, PAWR, PCDHB16, PCED1B, PDE10A, PDE7B,
PDE8B, PDIA4, PDZD8, PER2, PFKFB3, PHLDB2, PHLPP1, PHTF1, PIGF, PKP4, PLAUR, PLCB1, PLEKHA5, POLA1, POLR2A, POM121, PPA2, PPME1, PPP1R12B, PPP4R3A, PRC1, PRDX1, PRELID2, PRKCE, PRKCSH,
PROC, PRPF3, PRPF6, PRRC2B, PSEN1, PSMD14, PSME4, PTBP1, PTCD3, PTEN, PTGES3, PTP4A1, PUS7, RAB10, RAB2A, RAB3GAP2, RABAC1, RABEP1, RABGAP1L, RAI1, RALY, RAP1B, RASAL2, RASSF3, RBFOX3,
RBM14-RBM4, RBM33, RBM39, RBM47, RDX, REV3L, REXO2, RHEB, RHOA, RHPN2, RIOK3, RIPK2, RNF213, RNF38, RPL13A, RPL15, RPL18, RPL27, RPL37A, RPLP2, RPS17, RPS27, RPS27A, RPS5, RPS6KA3,
RPS8, RREB1, RSPRY1, SCN9A, SDCCAG8, SEC23IP, SEC31A, SECISBP2L, SEL1L3, SENP6, SEPTIN6, SERINC5, SETD2, SGMS1, SHLD2, SHTN1, SIK3, SIPA1L3, SLA2, SLC20A2, SLC23A1, SLC25A2, SLC27A2, SLC30A5, SLC35E3,
SLC35F3, SLC36A4, SLC38A1, SLC39A11, SLC44A1, SLC7A11, SLTM, SMAD2, SOS1, SP100, SPG11, SPPL2A, SQSTM1, SRFBP1, SRGAP1, SRP72, SSR1, ST3GAL3, ST6GAL2, STAT6, STK24, STK39, STRN3, STT3B, SYAP1,
SYNE1, SYNE2, TAF2, TAF3, TBC1D22A, TBC1D23, TBC1D8, TBL1X, TBX18, TCF7L2, TENT2, TEX2, TFPI, TGFB2, TGFBR2, THRAP3, THSD4, TKT, TLK2, TM4SF1, TM4SF20, TM7SF3, TMEM184A, TMEM192, TMOD3,
TMPO, TMTC2, TNPO1, TNRC6B, TOM1L2, TPM4, TPT1, TRAK1, TRNP1, TRPM7, TSPAN14, TUBD1, TXLNG, TXNRD1, UBE2K, UBE3C, UBR4, UNC13B, UNK, USP15, USP34, USP53, UVRAG, VPS54, VTI1A,
WDFY1, WDR44, WWC1, WWOX, WWTR1, XPNPEP3, YAF2, YAP1, YEATS2, YWHAE, YWHAQ, ZC3H14, ZFR, ZMIZ1, ZMYM4, ZNF124, ZNF146, ZNF207, ZNF280D, ZNF518A, ZNF532, ZNF565, ZNF638, ZSWIM6

Set: A549 STREPTOZOTOCIN 10UM 24H
